GSE144061 FGF6 24Hrs Mm BrownPreadipocytes
Homo sapiens, Enrichr library Diabetes Perturbations GEO 2022

Study: GSE144061
Set type: genes differentially expressed in disease samples or models against controls
Resource: https://appyters.maayanlab.cloud/#/Gene_Expression_T2D_Signatures

Up-regulated or higher (178):
ABCA9, ABCC3, ABI3BP, ACTC1, ADAMTS15, ADAMTS5, ADIPOQ, ADRA1D, AFAP1L2, AGT, ALDH1A1, ANGPT4, AOC3, APBA1, APOD, APOL6, ARSI, ASPN, ATOH8, ATP8B3, BMF, BMP4, BST2, C1QTNF1, C3,
CABLES1, CACNA1G, CCRL2, CDH3, CEMIP, CIDEC, CMPK2, COL11A1, COL6A1, COL8A2, CRYAB, CXCL12, CXCL9, CYS1, DCHS2, DCLK3, DDX60, DHX58, DMRT2, DPT, EDAR, EGFL6, ENPP2, ESR1, FAS,
FBLN7, FMO2, FMO4, FMOD, GBP2, GBP3, GBP6, GBP7, GDPD2, GGT5, GPM6B, HACD4, HCLS1, HP, HVCN1, IFI44, IFIT1, IFIT3, IFITM1, IGF1, IGSF10, IL12A, IRF4, IRF7, ISG15,
ISLR, ITGAD, KBTBD11, KCNE4, KCNQ4, KCTD12, KLHL38, KNG1, LBP, LCTL, LGALS9, LIMCH1, LMOD1, LOX, LPL, LRRC17, LTC4S, MAF, MAP3K7CL, MGLL, MISP, MME, MMP2, MPEG1, MX2,
MYH3, NCKAP5, NIPAL2, NOTCH3, NREP, OAS2, OAS3, OGN, OLFML2A, ORM1, ORM2, P2RX1, P2RX5, PAMR1, PAPPA, PARM1, PARP10, PARP14, PAX5, PCP4L1, PLAC8, POSTN, PSMB8, PSMB9, PTN,
PTX3, RAB19, RAB40B, RAD51AP2, RAMP1, RARRES1, RARRES2, RASL11A, RERG, RNF144A, RSPO2, RSPO3, RTP4, SACK1B, SCARA5, SEMA3D, SFRP4, SLC17A1, SLC1A3, SLC1A6, SLC6A7, SMPDL3A, SNCAIP, SORBS2, SORCS1,
SP100, SP110, SPARCL1, SRPX, STAT1, STEAP4, SUSD2, SVEP1, TAP1, TBXA2R, TGM5, TINAG, TLR2, TNFSF10, TNN, TNNT3, TOR3A, TREML1, UBA7, UBD, USP18, VCAM1, VNN1, VSNL1, WNK4,
WNT16, XAF1, ZBP1

Down-regulated or lower (214):
MT3, ETV4, NXPH3, SEMA7A, PGF, PLEK, ARID3C, CCK, PCSK1N, SLC24A1, AQP8, KRT18, STC1, GFRA1, SPP1, CSF3, TNFSF11, EVI2B, KCNH1, ACOD1, PTGS2, TNFRSF11B, FAM110C, KCNK2, EGR3,
MMP13, TMEM179, KCNG1, LECT2, IER3, TSLP, PATE1, GJB4, ADAMTS8, UCP1, WIF1, COLEC10, DOCK8, ADAM8, MMP10, DUSP9, SMOC1, PTPN5, RNF183, SLC22A23, MFAP3L, DUSP5, PACRG, LIF, FLRT2,
PHLDA2, DUSP6, HHIP, DUSP4, GPR149, CD300LB, LEF1, RP1L1, IL13RA2, TTC9, TNNI3K, BCL6B, FAM169A, PI16, ALCAM, HAS1, SYT6, INPP4B, SYT4, SERPINB2, EVI2A, MMP3, HAVCR2, NDST3, GAP43,
PLXNA4, UNC13C, DNAJC22, ADGRG6, CHD7, MRC1, SLC9A2, SLC14A1, TNFRSF21, SELE, NMU, CIMAP1D, GPR35, CLEC1A, RAPGEF4, ADRA2A, RGS16, LGR6, BEND4, CELSR1, IGSF5, BMP2, KCNJ12, SPRED3, PTPN22,
SOX30, CD93, CD53, GSG1, AREG, MACC1, GLP1R, ITGA2, CRYBB1, SSTR2, ARHGAP6, TM4SF4, CDH6, GGCT, EVA1A, TMEM156, ANO1, TNNT2, DKK2, TXK, KLHL3, BNC1, CD33, ETV5, SLC16A11,
FOXA3, ARHGAP22, PRSS22, CD200, HBEGF, NT5E, ERICH3, NGEF, TLR9, ST6GAL1, ITGB7, SLC16A13, IL18RAP, HTR1B, FER1L6, BDKRB2, SLC9A4, STRA6, CACNA1I, ITGA6, PRKG2, PTPRN, NCKAP1L, PADI2, KRT8,
GPRC5A, MUC5AC, CNR1, HMGA2, CDH5, KRT16, ERP27, SRXN1, KCNH2, ENTHD1, UPP1, TMEM200A, PRSS56, WNT7B, BEND7, RGS17, DOK7, FGF2, KLHL1, GYS2, UBASH3B, CD14, GSTO2, SACK1G, MFSD2A,
SOX2, CCBE1, ARHGEF37, PHYHIPL, IL11, NPPC, SGK2, DYRK3, SLC1A7, ADD2, SIGLEC15, MCTP2, CRYBA4, BTN1A1, EREG, INHBA, MAP10, IL33, HAO1, MEGF11, CCL4, LANCL3, ETV1, DMBX1, REM2,
ADCY8, PLEKHB1, CHRNA1, GRHL2, TRPM6, SLCO4A1, CYTH4, KCNN4, LBH, CCND1, ASGR1, ACSBG1, NPTX1, ANKRD66
